# CPC004 HCC515 24H-duloxetine hydrochloride-10.0

Organism: Homo sapiens
Source: Enrichr library LINCS L1000 Chem Pert
Set type: genes differentially expressed after treatment with a drug or compound
Resource: https://clue.io/

Up-regulated or higher (68):
NPRL3 ESR1 TBC1D1 PRNP PNP DBI ALDH9A1 CRBN TXNRD1 KIF22 TAPBPL RAB11B ITSN1 PKP3 WASHC3 GMFB IL12A TRAM2 CLEC1B KIR3DL1 WSB1 MAB21L1 NEMP1 MAN2B1 NOTCH1
INTS9 ERLIN1 NPR2 ADCYAP1 DNMT1 TCP11L1 YME1L1 CFH AAGAB ABCA1 ATP2B3 LETM1 CPD DECR2 ALDOA HUNK AMDHD2 CEP76 AGFG2 PRPF18 CEP97 CCKAR NCR1 ARHGAP26 SOS2
NRP2 HTR5A GABPB1 NPAS1 C1QA PPIA CPSF4 EZH2 ITPKC EIF3A JPT2 HUS1 XBP1 STUM C1QB ACTL7A RBPMS TCTN1

Down-regulated or lower (47):
ACSBG1, ALDH7A1, AP1M2, ARFRP1, ARHGAP33, ASAP3, ATP6V1D, AURKA, BABAM2, BHMT2, BLNK, BLOC1S1, CAPN1, CAPRIN1, CBLB, CCDC33, CCDC40, CLEC7A, COPS8, CPNE6, CPS1, DCPS, DNAAF2, DPYD, DYRK1B,
EIF1, EIF5A, ESRP2, ESRRA, FLOT1, FNDC4, FPGT, GREM2, HBB, HCN2, HESX1, HOXA10, HPCAL4, IPO13, NPEPL1, PPIG, REEP4, RPA1, RREB1, SOX11, TNFRSF4, ZNF91
